Human bone marrow mononuclear cells 28 years vs 79 years GSE32725 aging:306
Homo sapiens, Enrichr library Aging Perturbations from GEO

Study: GSE32725
Set type: genes differentially expressed between older and younger samples
Resource: http://www.ncbi.nlm.nih.gov/geo/

Up-regulated or higher (314):
ABCB10, ACAT2, ADGRE1, AHSP, AIF1, AKR1C3, ALDOA, ANP32B, AP2S1, APEX1, APOBEC3B, APOC1, ARF4, ATP5F1E, ATP5MC3, ATP5MK, ATP5PB, ATP6V0B, BLVRB, BOLA3, BSG, BZW2, C12orf57, C1QBP, CA2,
CACYBP, CALM1, CALM2, CCL2, CCL20, CCL3, CCL4, CCL7, CCNG1, CCT2, CCT3, CCT7, CD14, CD3D, CD69, CD8A, CFL1, CHCHD2, CKS1B, CLC, CLTC, CMPK2, COA6, COX5A, COX6A1,
COX6B1, COX7A2, COX8A, COXFA4, CPOX, CSTB, CTSC, CTSL, CTSZ, CXCL1, CXCL2, CXCL3, CXCL5, CYCS, CYSTM1, DCAF6, DDX21, DDX39A, DDX60, DTX3L, DUSP1, DUSP6, DYNLL1, EEF1G, EIF1AY,
EIF3CL, EIF3H, EIF3I, EIF4A1, ELOB, EPB42, EPRS1, FABP5, FAU, FBXO7, FCER1G, FDFT1, FOS, FUCA1, GADD45A, GARS1, GNG10, GTF3A, GTF3C6, GYPA, GYPB, GYPC, H1-0, H1-2, H2AC19,
H4C3, HAGH, HBA1, HBB, HBD, HBM, HEBP1, HEMGN, HLA-B, HMBS, HNRNPA0, HSP90AA1, HSP90AB1, HSP90B1, HSPA1A, HSPA1B, HSPA5, HSPA8, HSPB1, HSPD1, HSPE1, HSPH1, IDI1, IER2, IFI27,
IFI30, IFITM1, IFITM3, IL1B, IL24, IL6, IL7R, ISCA1, ISG15, ITM2A, JUN, KARS1, KLF1, KLF10, KLF4, KLF6, LAP3, LDHA, LDHB, LSM6, LSM7, LTF, MAFB, MDH2, MGST3,
MIF, MIMS2, MINPP1, MIR4435-2HG, MMP1, MOB1B, MRPL3, MS4A7, MSMO1, MT-CO1, MT-CO2, MT-ND2, MT-ND3, MT-ND4, MT1E, MT1F, MT1G, MT1H, MT1HL1, MT1M, MT1X, MT2A, MXI1, NARS1, NDUFA12,
NDUFA13, NDUFA3, NDUFAB1, NDUFB11, NDUFB2, NDUFS5, NDUFS6, NHP2, NME1, NME1-NME2, NOP53, NPM1, NSA2, NUDT4, OAT, ODC1, PABPC1, PABPC3, PAPSS1, PCBP1, PIGY, PLSCR1, PMAIP1, POLR2I, POLR2J,
POMP, PPA1, PPBP, PPP1CC, PRDX6, PSMA6, PSMB1, PSMB3, PSMB4, PSMB6, PSMD14, PSME1, PSME2, PTGER4, PTGES3, PTGS2, PTMAP5, RAD21, RAN, RBX1, RETN, RGS2, RHAG, RHCE, RPA3,
RPIA, RPL11, RPL12, RPL13AP6, RPL18AP3, RPL19, RPL21, RPL22L1, RPL23A, RPL24, RPL28, RPL29, RPL30, RPL32, RPL36, RPL36AL, RPL38, RPL41, RPL7A, RPL8, RPLP0, RPLP0P6, RPLP2, RPS11, RPS12,
RPS13, RPS16, RPS18, RPS19, RPS2, RPS21, RPS26, RPS27L, RPS4Y1, RPS5, RPSA, RRM2, S100A12, S100A9, SELENOK, SELENOS, SEPHS2, SERBP1, SERPINB2, SET, SF3B5, SGK1, SLBP, SLC25A3, SLC25A5,
SLC4A1, SLIRP, SNRPD2, SOD1, SPCS1, SRI, SRP14, ST13, STRADB, TCP1, TFRC, THBS1, TMEM14C, TOMM5, TOMM6, TOMM7, TRAK2, TRBC1, TRMT112, TSPAN13, TSPO, TSPO2, TUBA1B, TUBA1C, TUBB,
TXNL1, UBA52, UBB, UBC, UBE2S, UCHL3, UCP2, UQCRH, UROD, VBP1, VDAC2, XK, YBX1, YWHAB

Down-regulated or lower (286):
ACSL1, ACTG1, ACTR3, ADAMDEC1, AHRR, ALOX5AP, ANXA1, ANXA2, ANXA5, ARL6IP5, ARL8B, ARPC2, ARPC3, ATF4, ATP6V1B2, ATP6V1F, ATP8B4, B2M, BASP1, BCL2A1, BLOC1S2, BPI, BTN3A2, C3AR1, C6orf62,
CAPG, CCL24, CD24, CD53, CD58, CD63, CD83, CEACAM6, CEBPB, CENPU, CHIC2, CKLF, CLEC4E, CLEC5A, CLIC1, CLK1, CORO1A, CORO1C, COTL1, COXFA4L3, CREG1, CSF2RB, CSGALNACT1, CSGALNACT2, CSTA,
CTSB, CTSG, CTSH, CXCR4, CYAT1, CYTIP, DDX17, DDX3X, DDX5, DEFA3, DEFA4, DENND5A, DNTT, DOK3, DPYSL2, EBI3, EEF1A1, EEF1A1P9, EGR2, EIF3L, ELANE, EMB, EVI2A, EVI2B, FAM107B,
FBXL5, FCN1, FGR, FOLR3, FTH1, FTH1P5, GAPDH, GAS5, GDI2, GGH, GLRX, GMFG, GNG5, GOLGA8H, GPCPD1, GPR84, GPX1, GPX4, GSAP, GSTP1, GTF2IP1, GYG1, H2AZ1, H2BC12, H3P6,
HBG2, HCAR3, HCK, HERC2P9, HERPUD1, HINT1, HLA-DQA1, HLA-DRA, HLA-DRB3, HLA-DRB4, HMGB2, HMGN1, HMGN2, HMGN3, HMOX1, HNRNPA1, HNRNPA2B1, HNRNPA3, HNRNPH1, HSD17B11, ID2, ID2B, IER3, IER5, IFNGR2,
IGHG2, IGK, IGKC, IGKV4-1, IGL, IGLC7, IGLL3P, IGLV2-11, IGLV2-23, IGSF6, IL10RA, ITGAE, IVNS1ABP, JCHAIN, LAPTM5, LASP1, LCN2, LGALS1, LOC100507625, LUC7L3, LYZ, MALAT1, MAN2B1, MARCKS, MARCKSL1,
MCL1, MGST1, MMADHC, MNDA, MORF4L1, MPO, MRFAP1, MS4A3, MT-ATP6, MYL6, NACA, NBN, NBPF11, NBPF15, NBPF9, NCF1, NCF1C, NCF2, NCOA4, NEAT1, NFKB1, NFKBIA, NFKBIZ, NKG7, NOP10,
NPIPB5, NPTN, NQO2, NUCB2, OAZ1, OLR1, PCNA, PDCD10, PFKFB3, PI4KAP1, PIM3, PKD1P1, PLAC8, PLEK, PLP2, PNRC1, PPIF, PPP1R18, PRNP, PSAP, PTP4A2, PTTG1IP, PTX3, QPCT, RAB13,
RAB27A, RAC1, RAC2, RACK1, RAP1B, RFLNB, RGS19, RHOQ, RILPL2, RNASE2, RNASEK, RNF149, RPL13, RPL23, RPL27, RPL39, RPL4, RPL6, RPL9, RPS17, RPS20, RPS24, RPS25, RPS27A, RPS3,
RPS3A, RPS4X, RPS8, RSRP1, RTN4, S100A10, S100A4, S100A6, S100A8, S100P, SAMSN1, SAT1, SDCBP, SEC11A, SERINC1, SERPINB1, SF3B1, SLA, SLC38A2, SLC7A11, SNHG1, SNHG12, SNHG32, SNHG8, SNORD104,
SNX10, SOD2, SPPL2A, SQOR, SRGN, SRP9, SRSF2, SRSF5, STARD3NL, STK24, SUSD6, TAF1D, TALDO1, TDP2, TMBIM4, TMEM123, TMSB10, TMSB4X, TNFAIP3, TNFAIP6, TNFAIP8, TNIP1, TPT1, TXNRD1, TYROBP,
UBE2E1, UPP1, UXS1, VAMP8, VIM, VNN2, VOPP1, WSB1, XIST, YWHAQ, ZFAS1
